CRCGN012_HEPG2_24H:E18
Homo sapiens, Harmonizome dataset Carcinogenome Chemical Perturbation Carcinogenicity Signatures

cyclohexanone 1.3 um perturbation at 24 h in HEPG2 (Carcinogenome)

Set type: small molecule perturbation
Association: gene-small molecule perturbation associations by differential expression of gene following small molecule perturbation
Measurement: gene expression by L1000 assay

Increased expression (24):
ABCC5 PPARG ANO1 P4HTM MELK KLHL21 BACE2 NOTCH1 PXMP2 RRS1 DYRK3 CYCS CARMIL1 CEBPD DIPK1A LOC122526780 CCNF PFKL CHN1 UBQLN2 RPS6KA1 JADE2 E2F2 ZFP36

Decreased expression (29):
- ST6GALNAC2 (ST6 N-acetylgalactosaminide alpha-2,6-sialyltransferase 2)
- PCNA (proliferating cell nuclear antigen)
- WASHC4 (WASH complex subunit 4)
- DSG2 (desmoglein 2)
- MRPS2 (mitochondrial ribosomal protein S2)
- DNM1L (dynamin 1L)
- CCNB2 (cyclin B2)
- ADI1 (acireductone dioxygenase 1)
- PECR (peroxisomal trans-2-enoyl-CoA reductase)
- SLC25A13 (solute carrier family 25 member 13)
- THAP11 (THAP domain containing 11)
- PCCB (propionyl-CoA carboxylase subunit beta)
- DUSP11 (dual specificity phosphatase 11)
- LDHD (lactate dehydrogenase D)
- RALA (RAS like proto-oncogene A)
- CCNB1 (cyclin B1)
- LOC124907782 (dual specificity protein phosphatase 22)
- SLC7A5 (solute carrier family 7 member 5)
- CRKL (CRK like proto-oncogene, adaptor protein)
- DERA (deoxyribose-phosphate aldolase)
- SQSTM1 (sequestosome 1)
- HSPB1 (heat shock protein family B (small) member 1)
- ITGB1BP1 (integrin subunit beta 1 binding protein 1)
- MVP (major vault protein)
- PPP2R5A (protein phosphatase 2 regulatory subunit B'alpha)
- THAP7 (THAP domain containing 7)
- YARS2 (tyrosyl-tRNA synthetase 2)
- TSPAN4 (tetraspanin 4)
- CERK (ceramide kinase)
